# CPC018 HT29 6H-triciribine-10.0

Organism: Homo sapiens
Source: Enrichr library LINCS L1000 Chem Pert
Set type: genes differentially expressed after treatment with a drug or compound
Resource: https://clue.io/

Up-regulated or higher (29):
ABCA6, ATP2B1, ATP5F1D, BNC2, CCL5, CCR9, CD6, CDK5R1, CENPS, CGREF1, CHN2, COQ8A, CRB1, CTSE, DRD1, EBP, EIF1AX, EIF2B3, GCAT, GOLGA1, HSD17B11, IDUA, JPT2, NNT, NOS3,
REEP5, ZNF451, ZSCAN12, ZSCAN16

Down-regulated or lower (42):
NUP133, AHCYL2, KCNA3, PLXNB2, MAPKBP1, ZWILCH, PRPF18, ZNF83, RPA1, LMX1B, ABHD2, KCNQ1, ZWINT, ETAA1, DNMT1, IDH3B, GUCY1B2, ZNF821, PRX, PPFIBP2, BTF3P11, GJB3, PRKCI, FGA, ADAMTS7,
IL22RA1, CYP2E1, CD84, REEP4, RREB1, NPEPL1, DPT, LGR4, SFRP1, HMOX1, PRR16, MPP3, SERPINB13, ACOX1, PKLR, BTD, FAM120A
